Organism: Homo sapiens
Source: Enrichr library LINCS L1000 Chem Pert
Set type: genes differentially expressed after treatment with a drug or compound
Resource: https://clue.io/

Up-regulated or higher (44):
TFPI, SLC19A2, DDX3Y, CYP4B1, VDAC1, GATM, TMEM97, KDM5D, HMGN3, PIGB, RAB9A, CCL21, HSDL2, IGHM, LY75, FOXJ3, KYNU, GCH1, MEF2C, ICAM2, SELL, CELF2, TSPAN13, HTATIP2, EIF1AY,
ADCY1, BMI1, NPY1R, F2RL1, ENC1, PLAGL1, PCCB, TSPAN8, IGKV1-5, LAMP5, DCLK1, RFTN1, BZW2, NOTCH2NLA, GALC, IGF1R, CYFIP2, PLA1A, CTSC

Down-regulated or lower (70):
MME, SEMA3C, AREG, PBX3, CEACAM6, S100A10, DIPK1A, CTSK, TXNIP, SHB, TENT4A, PCP4, AZGP1, FDFT1, MKNK1, BHLHE41, CTSB, NXN, REEP1, ALOX5, TRIM29, SULF1, SDC4, INA, KRT18,
TM9SF3, COL6A2, CX3CR1, MMP7, ADIRF, SPRY1, KRT23, MYOF, XIST, CTSZ, FGFBP1, HLA-DQA1, KCTD12, ENSA, ORC1, CFD, ECM1, EPAS1, ENAH, SOX9, KCNN4, GJA1, SRD5A1, ATP2A3, CD1B,
DPT, RGCC, HIPK2, PHLDA1, EFR3A, TNFRSF11B, CYP1B1, CA2, COL15A1, NR1H2, IPO13, ENO2, MARCHF6, EMP1, TF, SERPINA1, EPHX1, COL3A1, LUM, SNX7

Gene set: LJP008 HEPG2 24H-daminozide-3.33
